Organism: Homo sapiens
Source: Enrichr library LINCS L1000 Chem Pert Consensus Sigs
Set type: genes differentially expressed after treatment with a drug or compound
Resource: https://maayanlab.cloud/sigcom-lincs/#/Download

Up-regulated or higher (245):
ABCC10, ADAM23, ADARB1, ADCY1, ADGRG2, ADRM1, AEBP1, AGL, AGRN, AMIGO2, ANKRD11, APLP2, APOD, APOE, ARHGAP45, ARHGEF40, ARNT2, ARPC1B, ASPM, ATP2A3, BANK1, BCOR, BDNF, BMP4, BOP1,
CAPN1, CBX5, CCL19, CCL8, CCND1, CCNF, CD320, CD72, CD79A, CDKN2C, CEBPA, CELSR1, CFD, CHD4, CIAPIN1, CILP, COL10A1, COL4A6, COL5A2, COLGALT1, COMP, COTL1, CRABP2, CRKL, CST1,
CXCL10, CXCL11, CXCL14, CXCL9, CYP4B1, DDX3X, DDX56, DNMT1, DTL, DTX4, EBNA1BP2, EGLN3, EIF3B, EIF5A, ELAC2, ELOVL2, EPHB2, ESF1, ESYT1, EXOSC10, FABP4, FABP5, FANCG, FANCI, FAT1,
FBLN2, FBXO11, FGL2, FKBP4, FOXM1, FXYD5, FZD2, G0S2, GAL, GBP1, GBP2, GLA, GNG12, GNLY, GPAA1, GRB14, GREM1, GTSE1, GZMA, GZMB, GZMK, HAUS3, HHEX, HK2, HMG20B,
HMGB1, HNRNPA1, HNRNPM, HOXB6, HOXB7, HOXC6, HSPA9, HSPB8, IFRD2, IGFBP4, IGHMBP2, IGSF3, IKZF1, IMMT, INHBB, IPO9, ISYNA1, ITGA6, JMJD6, KANK1, KIF14, KIF20A, KIF23, KLRK1, KRT8,
L1CAM, LAMB1, LAMP5, LAP3, LEF1, LGALS3BP, LONP1, LOXL2, LPAR2, LSM5, LY6E, MBTPS1, MCM3, MCM5, MELK, MFSD12, MGLL, MICALL2, MMP15, MSH6, MTUS1, MUC1, MXRA5, NAE1, NAT1,
NEFM, NELL2, NES, NFATC3, NIT1, NNMT, NOLC1, NR2F6, NRIP3, NUP85, NVL, OLFM1, OPN3, ORC1, P2RX5, PA2G4, PAFAH1B1, PCDH9, PDE8A, PDGFRL, PDIA4, PEX11A, PFKFB3, PLAT, PLEKHA5,
PLK1, PLP1, POU4F1, PRC1, PRF1, PRKCQ, PRKDC, PRPF3, PTCH1, PUF60, PVALB, PXDN, RAB8A, RBM26, RBM34, RBM6, RCAN1, RET, RHOBTB3, RHOF, RSAD2, RTN1, RUNX3, SCAF4, SCGB2A2,
SCRIB, SCUBE2, SELENBP1, SERPINB9, SERPING1, SLAMF7, SLC1A3, SLC20A1, SLC35D1, SLC38A1, SLC39A8, SLC7A5, SLCO1B3, SNAP25, SORL1, SPAG5, SPP1, SPRY2, SRC, ST3GAL1, ST6GALNAC2, STEAP3, STIP1, STMN2, SYNM,
TACC3, TAP1, TENT4A, TFPI2, TGFB1, TGFBI, TGM2, THY1, TIMELESS, TK1, TOP2A, TPBG, TTC39A, TUBA4A, UPP1, VAMP1, VCP, WT1, ZMYND8, ZNF281

Down-regulated or lower (246):
AAMDC ACTA2 ADAMTS1 ADAMTS5 ADGRL2 ADI1 ADRB2 AGR2 AKR1A1 AKR1C3 ALDH3A2 ANG ANXA4 APOLD1 ARF4 ARHGEF3 ARMCX1 ARMCX2 ARPP19 ASCL1 ATP5MC2 ATP6V0E1 BCL10 BCL2A1 BEX4
BPIFA1 CAMLG CARMIL1 CCL20 CCNG1 CCNG2 CD300A CD302 CDC42EP3 CDK7 CEACAM5 CEACAM6 CES1 CGRRF1 CHIC2 CHPT1 CHRDL1 CLDN10 CLEC3B CLNS1A COG5 COX7A2L COX7C CPD CREB1
CREB3L1 CRIPT CST3 CSTA CSTB CTSH CXADR CXCL1 CXCL2 CXCL3 CXCL5 CXCL8 CYBRD1 DAPK1 DEFB1 DEPP1 DLK1 DMBT1 DNAJB9 DPH2 DRC9 E2F2 EEF1B2 EHF EIF3L
EIF4A2 EMX2 ENC1 ENPP4 ENTPD1 ERCC1 F2RL1 FAM171A1 FOS FOXC1 FOXG1 FRY FTL FXYD3 GABRP GAPDH GCA GEM GMDS GNAI1 GSTP1 GTPBP8 HDAC9 HEBP2 HERPUD1
HLA-DRA HNMT IGBP1 IL1RN JAG1 JUNB KLF4 KLHL24 KLK11 KRT23 KRT6A KYNU LCN2 LGALS3 LMO4 LPAR6 LRRC17 LTF LY96 LYRM4 LZTS3 MANSC1 MCTP1 MGP MGST3
MIF MMP1 MNAT1 MRPL33 MS4A4A MSMB MUC5AC MUC5B MYCL MYL12A MYL12B MYLK NCALD NCF2 NDUFB1 NDUFB5 NOL4 NPC2 NPM1 NQO1 NSA2 OLA1 OLFM4 PAK1 PARL
PDGFC PDK4 PERP PFDN5 PHLDA2 PI3 PIP PLBD1 PLCB1 PLK2 PNRC1 PPA1 PSEN1 PSMA6 PTGS2 PTPRN2 PTX3 RAB32 RAB33A RAB6A RARRES1 RGS10 RIPOR2 RNASE6 RPL10A
RPL12 RPL13 RPL14 RPL15 RPL26 RPL29 RPL35 RPL35A RPL36 RPL7 RPL8 RPLP2 RPS16 RPS27L RPS4Y1 RPS5 RPS8 RSL24D1 S100A2 S100A8 S100A9 S100P SAT1 SCGB1A1 SCN3A
SELENOP SERPINA3 SERPINB2 SGPP1 SH3BP4 SH3YL1 SINHCAF SLC25A14 SLC25A6 SLC6A14 SNRPD2 SNX3 SPRR1A SPRR1B SPRR2B SPRR3 SPTSSA SQSTM1 STATH STEAP1 STK38L TACSTD2 TCEAL1 TCEAL9 TCN1
THAP12 TLR4 TM4SF1 TMC5 TMEM14B TMEM230 TMEM258 TNFAIP3 TSPAN31 TSPAN8 UBA52 UBE2E1 UQCRH UVRAG UXT VAMP8 VSIG4 WFDC2 WIPI1 ZNF410 ZNF652

Set: Chenodiol
